ciclosporin-3267
Homo sapiens, Enrichr library Old CMAP

Set type: genes differentially expressed after treatment with a drug or compound
Resource: http://www.broadinstitute.org/cmap/

Up-regulated or higher (100):
ANG, ARC, ARFGAP3, ARMCX3, ASPH, B9D1, BET1, BIN1, CACNA1H, CAPN10, CDC6, CHAC1, COL1A1, CREB3L2, DDIT3, DDIT4, DDX39B, DNAJB5, DNAJB9, DNAJC12, DPY19L1P1, DTNA, EAF2, ECE1, EIF2AK3,
FICD, FKBP11, FKBP14, FNDC3B, FOXD1, GFPT1, GLRX, GMPR, GOLPH3L, H1-3, H4C3, HERPUD1, HMGCS1, HSF1, HSP90B1, HSPA13, HSPA5, HYOU1, ICOSLG, INHBE, INSIG1, ISG20, KIZ, LTBP4, LZTFL1,
LZTR1, MANF, MGAT2, MOCS1, MYO1B, MYOF, NBL1, NUCB2, PAIP2B, PALM, PCDH1, PDIA4, PDXK, PGM3, PLA2G3, PLCD1, POFUT1, POMT2, PPP2R5B, PREB, PRSS16, PTPN21, RHOQ, RNASE4, SDF2L1,
SDHB, SEC24D, SEC63, SERP1, SETD1B, SLC1A4, SLC33A1, SLC38A10, SLC7A11, SPHK2, SSR1, SUPT6H, TAF1, TAF1C, TES, TMEM39A, TRAM1, TRIM2, TSPYL2, TXNDC15, VLDLR, WDR1, WFS1, WIPI1, ZNF324

Down-regulated or lower (100):
- MARCHF3
- ACTG2 (actin gamma 2, smooth muscle)
- ADAP2 (ArfGAP with dual PH domains 2)
- ADCY7 (adenylate cyclase 7)
- ATG16L1 (autophagy related 16 like 1)
- B3GALT4 (beta-1,3-galactosyltransferase 4)
- B3GNT3 (UDP-GlcNAc:betaGal beta-1,3-N-acetylglucosaminyltransferase 3)
- BAHCC1 (BAH domain and coiled-coil containing 1)
- BCOR (BCL6 corepressor)
- C19orf73 (chromosome 19 open reading frame 73)
- C1orf56 (chromosome 1 open reading frame 56)
- C5AR2 (complement C5a receptor 2)
- CABYR (calcium binding tyrosine phosphorylation regulated)
- CATSPERZ (catsper channel auxiliary subunit zeta)
- CCDC68 (coiled-coil domain containing 68)
- CDK3 (cyclin dependent kinase 3)
- CEP97 (centrosomal protein 97)
- CHST8 (carbohydrate sulfotransferase 8)
- CRLF1 (cytokine receptor like factor 1)
- CST6 (cystatin E/M)
- DDX6 (DEAD-box helicase 6)
- DUSP5 (dual specificity phosphatase 5)
- EFNA3 (ephrin A3)
- EHHADH (enoyl-CoA hydratase and 3-hydroxyacyl CoA dehydrogenase)
- EMID1 (EMI domain containing 1)
- ERN2 (endoplasmic reticulum to nucleus signaling 2)
- EXD3 (exonuclease 3'-5' domain containing 3)
- FBXO2 (F-box protein 2)
- FCHO1 (FCH and mu domain containing endocytic adaptor 1)
- FER (FER tyrosine kinase)
- FGD6 (FYVE, RhoGEF and PH domain containing 6)
- FILIP1L (filamin A interacting protein 1 like)
- FKBP5 (FKBP prolyl isomerase 5)
- FOXRED2 (FAD dependent oxidoreductase domain containing 2)
- GALNT12 (polypeptide N-acetylgalactosaminyltransferase 12)
- GATC (glutamyl-tRNA amidotransferase subunit C)
- GBP2 (guanylate binding protein 2)
- GCHFR (GTP cyclohydrolase I feedback regulator)
- GNA13 (G protein subunit alpha 13)
- GNAZ (G protein subunit alpha z)
- GNG7 (G protein subunit gamma 7)
- GREB1L (GREB1 like retinoic acid receptor coactivator)
- H2AC18 (H2A clustered histone 18)
- HMOX1 (heme oxygenase 1)
- HYI (hydroxypyruvate isomerase (putative))
- IFI35 (interferon induced protein 35)
- KCNF1 (potassium voltage-gated channel modifier subfamily F member 1)
- KCNS3 (potassium voltage-gated channel modifier subfamily S member 3)
- KLF7 (KLF transcription factor 7)
- LHX1 (LIM homeobox 1)
- LINC03124 (long independently transcribed non-coding RNA 3124)
- LMNB1 (lamin B1)
- LOC100286972
- LOC100288387
- LY6G5C (lymphocyte antigen 6 family member G5C)
- MACF1 (microtubule actin crosslinking factor 1)
- MBTPS2 (membrane bound transcription factor peptidase, site 2)
- MCC (MCC regulator of Wnt signaling pathway)
- MGC12488
- NEK11 (NIMA related kinase 11)
- NPM3 (nucleophosmin/nucleoplasmin 3)
- NPTX1 (neuronal pentraxin 1)
- NXPH4 (neurexophilin 4)
- ODAD2 (outer dynein arm docking complex subunit 2)
- OR12D2 (olfactory receptor family 12 subfamily D member 2)
- OSMR (oncostatin M receptor)
- OVOL1 (ovo like transcriptional repressor 1)
- PCDHA9 (protocadherin alpha 9)
- PLD2 (phospholipase D2)
- PMCH (pro-melanin concentrating hormone)
- POM121 (POM121 transmembrane nucleoporin)
- QPCTL (glutaminyl-peptide cyclotransferase like)
- RAB3A (RAB3A, member RAS oncogene family)
- RGS19 (regulator of G protein signaling 19)
- ROM1 (retinal outer segment membrane protein 1)
- SAYSD1 (SAYSVFN motif domain containing 1)
- SDC3 (syndecan 3)
- SGK1 (serum/glucocorticoid regulated kinase 1)
- SLC67A1-AS (SLC67A1 antisense RNA)
- SNAI2 (snail family transcriptional repressor 2)
- SPAG7 (sperm associated antigen 7)
- SPIDR (scaffold protein involved in DNA repair)
- SPOUT1 (SPOUT domain containing methyltransferase 1)
- STAG3 (STAG3 cohesin complex component)
- STK16 (serine/threonine kinase 16)
- TCTN2 (tectonic family member 2)
- TIMM50 (translocase of inner mitochondrial membrane 50)
- TMEM121 (transmembrane protein 121)
- TMEM209 (transmembrane protein 209)
- TUBA3C (tubulin alpha 3c)
- UBE2L6 (ubiquitin conjugating enzyme E2 L6)
- VASH1 (vasohibin 1)
- VGF (VGF nerve growth factor inducible)
- WDCP (WD repeat and coiled coil containing)
- WFDC2 (WAP four-disulfide core domain 2)
- ZBED1 (zinc finger BED-type containing 1)
- ZMAT5 (zinc finger matrin-type 5)
- ZNF205 (zinc finger protein 205)
- ZNF770 (zinc finger protein 770)
- ZNF85 (zinc finger protein 85)
